Gene list: Capped Sessile Serrated Ssps GSE46513 1
Species: Homo sapiens
Database: Enrichr library RNAseq Automatic GEO Signatures Human
Study: GSE46513
Set type: genes differentially expressed between conditions of a GEO RNA-seq study

Up-regulated or higher (250):
UNC5CL, MATCAP2, CD276, TFF2, ME1, SLC6A20, DDIT4, ST6GALNAC6, IRAK2, DUSP6, REG4, GPRC5A, CREB3L2, GJB3, MYOF, ACY1, ANXA3, SLCO1B3, ONECUT2, MTCL1, TMEM165, QSOX1, IRS1, PPP1R13L, TMPRSS3,
ASPH, MMP14, TTC9, SOD3, VNN1, APOL1, ALDOB, TRIM29, SEMA4B, FSCN1, SPIRE1, BNIP5, ALCAM, EPS8L1, SI, SLC9D1, SPTBN2, EPHX4, LMO7, ANXA5, MYRFL, GPRIN1, CARD6, MYEOV, ANXA1,
KCTD14, TMEM92, GFUS, GTF2E2, DUSP4, ST3GAL4, CELSR3, PTAFR, CTNNB1, TBX3, MAP2K3, TACSTD2, AQP5, RAB27B, TCN1, PDX1, TPK1, FGF2, ADAM9, PDZK1IP1, CD44, GALNT5, SMOX, FA2H, CD55,
CREB3L1, ANXA2, PHLDA1, VSIG1, ARFGAP3, GPT2, S100A11, NEBL, ANXA10, TGFBI, CCDC162P, TRIM7, SLC40A1, SLC2A1, SYTL5, ITGB4, KLK11, PDE10A, LPGAT1, DUOXA1, TMC7, AGR2, TIMP1, CDC50A, LPCAT1,
LRCH1, SLC7A11, DUSP5, MUC2, MUC3A, CDH3, SEC14L2, TSPAN8, HTR1D, ITGB6, SLC17A5, S100P, MYRF, MUC17, ERO1A, PSG1, SDR16C5, SHH, ETV4, IL33, KIAA1549L, AMOTL2, FOXQ1, NECTIN2, TRIM47,
RAB3B, NFKBIZ, TRIM16, MAP3K5, DPP4, CCN2, CD82, ARL8B, LIPH, CTSE, TPP1, TESC, KLK10, SRD5A3, TM4SF4, ARSJ, GRIN2D, IL22RA1, PARP8, SPRY4, TMEM263, DUOX2, AJUBA, PPP4R1, TNS4,
CYP3A4, IL1RN, TNFRSF11B, CEMIP, MET, SFXN3, PNMA1, TIMP2, STX1A, SNX9, NABP1, LINC03040, CEACAM5, TNFSF15, ITGA2, MUC5AC, TNFRSF10B, RHOBTB1, LCN2, STRIP2, CLDN2, C1orf116, IRS2, GALE, FFAR4,
CEACAM6, RP11-460N11.2, C6orf132, SLC6A14, DUOXA2, SULT1C2, CLDN12, TM4SF1, PITX1, SLC25A29, PSMD10P2, CXCL3, PRSS22, KDELR3, ATOSB, LIMCH1, SPNS2, ADM, PERP, SLC5A1, SH3TC2, BMAL2, PIM1, FHL2, ASPHD2,
FOXP4, ELOVL7, DCDC2, KCTD1, CXCL16, SERPINE2, PGM3, BCL2L1, CD59, SEC24D, SEC24A, SGMS2, OSBPL8, EPHA2, CDC42EP2, CDHR2, DDX60L, SESTD1, BAIAP2L1, RAPGEF3, ZNFX1, PITPNC1, KCTD21, BHLHE41, PTPRN2,
TMBIM1, GALNT6, LAMC2, ABHD2, SERPINB5, PHLDA2, CIDEC, ADGRG6, GALNT3, BACE2, MSLN, AP005901.1, UNC13D, SLC30A7, ARHGEF3, MDFI, AREG, TMC5, PDP1, MAFF, TFF1, MXD1, LRRC8A, CLDN1, KIAA0040

Down-regulated or lower (250):
MATN2 RPS6KA6 TPH1 AP3S2 CDX2 EPB41L3 ADGRV1 ANK3 PLCD1 SUGCT METTL25 ANK2 AQP8 ME3 CES3 KCNG3 IDH3B CDKL1 SLC9A3 LNPK COL14A1 SATB2 MEP1B NDUFV1 SPMIP4
ACSS2 ZNF423 RP11-176H8.1 GINS2 FAR1 FOXD2 SDR42E1 WNK2 CRACR2A SLC26A3 URAD C2CD5 ACAT1 SLC6A9 NETO2 MARK1 PPP1R14C UGT1A10 SRI TMEM38B USP2 ZNF813 AIFM3 LDHD PBLD
NXPE4 BCL2L15 UGT2A3 ID3 GPR15LG SLC23A3 CDKN2B ANKDD1B TSPAN7 SYNM LETM1 SLC4A4 ZNF518B GBA3 SYNC SGK2 ARPIN-AP3S2 NHSL1 CHP2 PLP1 ABCD3 AHCYL2 PGAP3 SLC20A1 MTARC1
HADH ACADS SKIC8 GLIPR2 SLC23A1 HSD11B2 SLC38A4 A1CF CPNE8 TMEM72 PPP1R3C CCNJL ATG4D CA2 GS1-114I9.3 CNTFR NEURL1B CYP2C18 MAP2K6 PKIB ATP5F1A NRARP PRR5L HAVCR1 TUFM
PLAGL1 KDM4A PITX2 TMT1A TMEM236 EDA PCK1 CNTN4 CDCA7L NCKAP5 LRP12 MYRIP CNTN3 CWH43 PHLPP2 SLC51B PXMP2 TTC23 RAB15 MYEF2 JARID2 ARHGEF9 NXPE1 GLYCTK MSI1
INPP5J SLC30A10 EXOC3 MFN2 OTUD7A DHRS11 ZNF575 TBC1D9 ACVR1C ARHGAP44 HOXA3 ABCG2 PBX1 PRKG1 PDE3A SUOX MOCS1 ZDHHC23 CAMK1D NTPCR GCG ENTREP2 CHGA SH3BP1 MPP7
PPP2R3A TSHZ1 RASL11A AGFG2 ESRRA KLF8 TCEA3 AJM1 BMP3 SELENBP1 CYC1 CPT1A SCUBE2 IDH3A PRKG2 SLC39A5 TRIM36 EYA2 MRPS25 ZG16 PAQR5 GRAMD1C KHDRBS3 ADAMTSL1 EPHX2
CA4 MOGAT2 ETNK1 AKAP19 SOWAHA HNF1B RMDN2 CEBPA HMGCS2 EFNA5 BDH1 SPECC1 ELL3 FGFR2 SCARA5 RP11-400G3.5 WSCD1 PPARGC1A DPF3 PFKFB2 B4GALNT2 GSTM4 DGLUCY C3orf85 CRYL1
SCNN1B DMRTA1 GRIN1 GOT1 ASAP3 PLOD2 COQ9 TLCD4 APOBEC3B BEST2 YBX2 ADTRP MAOA SORBS1 PRELID2 CROT ENGASE GUCA2A PSKH1 ALDH1B1 PIK3R1 CES1 TRABD2A BCAT2 ZNF606
EPB41L4B GCNT2 CEACAM7 GAS6 CDK20 BSG ZBTB10 AGL BTBD3 MEST PGM1 AFG3L2 ACSF2 LRRC26 KCNMA1 DNAI4 PMFBP1 UGT1A8 ADH1B CYP27A1 TMIGD1 SYNPO PROM2 UQCRFS1 RNLS
